Organism: Homo sapiens
Source: Harmonizome dataset LINCS L1000 CMAP CRISPR Knockout Consensus Signatures
Set type: gene perturbation
Association: gene-gene associations by differential expression of gene A following perturbation of gene B
Measurement: gene expression by L1000 assay

Increased expression (250):
KIF20A, POSTN, PDGFC, NUSAP1, MBOAT7, C2CD5, F13A1, IMPA2, CPVL, SUB1, GNG10, ABCC4, TMT1A, MAOA, GOLM1, KIF14, ZNF532, CDC7, TMSB15A, SLC3A1, TBL1X, GNAQ, SLC16A1, CSRP3, PSMD10,
NUDT11, CEP55, TMEM106C, MEIS1, POLE2, CRTC3, OIP5, NACC2, FBXO21, BCAT2, ALDH1A2, UAP1, NEK2, MICAL2, H2AZ2, CDKN3, PRKCI, NIBAN1, AZF1, SPARCL1, TIMP1, NCK1, NPTX1, FOXF1, CBS,
DLGAP5, CAB39, LSM5, TMEM158, PMM2, AMD1, RAD23B, WT1, PRC1, RMI1, CCL2, RERE, DESI1, ASPM, XK, GTSE1, EDRF1, BCHE, EMP3, TEX30, SLC37A4, PRKACB, NCAPD3, GNA11, UQCRQ,
CIT, AKAP7, NUP85, MAN1A2, RBM47, SPC25, STK39, ARMCX6, PTTG1, NMU, IGFBP5, ARL6IP1, FASTKD3, ANPEP, SLC6A8, NAGA, CDC23, CDKN1B, ANP32E, NSD2, LAMC1, VPS28, LMO3, JCHAIN, CDH6,
DPYD, PLBD1, HLTF, PAFAH1B1, FXYD2, CD33, KIF11, RXRA, FSTL1, C2orf68, TYROBP, TNS1, NRGN, BCL7B, TXNDC9, RPA3, TAF5, SKIC8, MGAT2, E2F2, GET1, FOXM1, ERGIC2, ACVR1B, FAM120A,
ARG2, SPDL1, IGF1, USP13, SSX2IP, KAT6B, MSLN, EIF5B, SPINK1, KIF18B, RAB33A, SH3BGRL, FBP1, NINJ2, FBLN1, GRB14, NCAPH, FCGR2B, PLEKHA5, DCHS1, SKP2, CCNB2, MS4A4A, TENM1, GALNT6,
CCNE2, PTGER3, CRKL, CDCA3, MTMR2, MMP2, MELK, SOBP, EHD2, FCGR2A, HGSNAT, SCD, ALG8, TBL1XR1, SLC7A8, RPS5, TROAP, CD93, AKR7A2, RPIA, IARS2, MTMR11, RANBP1, CD209, EEF1E1,
CCDC47, COL3A1, SRM, CDC42BPA, SPRY1, ELP1, MDFIC, LYZ, MCM6, P3H2, CXCL9, CLEC10A, GABBR1, ZNF217, LMNB1, TBC1D9B, ASF1B, TRAPPC4, COL6A1, PWP1, SLC33A1, MICU2, ARMC8, RAD51AP1, ICMT,
FKTN, ATP5PB, PRDX4, PLS1, ASB8, PLK1, PSMA2, NME4, KIF15, PPP1R3C, PURA, PPP1R12A, SHMT2, SMYD3, JPT1, TYRO3, NQO2, NIF3L1, GSPT1, PXMP2, PAXIP1, TBC1D31, PSRC1, RPL39L, PDLIM7,
EGLN3, TMED5, BARD1, CKAP2, SNUPN, ZCCHC24, PEX10, KANK2, NDC80, ESPL1, FASN, SUCLG1, POLD3, CTDSP1, TMPO, PRUNE2, HADHA, SLC19A1, LGALS1, BET1, CENPF, SAC3D1, RAB4A, UQCR11, BRD3

Decreased expression (250):
SIK1 MX1 CXCL8 IFI27 NEBL NPIPB3 KLF6 HSPA1A LTF EREG ATF3 TAC1 ARPP19 RAB11FIP1 AREG LMCD1 ISG20 SERPINA5 CSTA IFI44L CXCL5 MCL1 HSPA2 GPR137B TUBB2B
BAMBI MVP PFKFB3 GPX2 CDKN1A TUBB2A RCAN1 PPP1R15A NEAT1 GRN F3 RRAGD ROBO1 CEMIP RGCC USP6NL FOSB CCN2 TRAF3IP2 KRT81 CD59 UBE2L6 BTG1 TPD52L1 GPM6B
ID3 PRTN3 EGR1 EGR3 CYP4B1 EFHD1 STK10 ABLIM1 HSPB1 IRF7 NRCAM ACAA1 IFIH1 BHLHE41 MAP7 MAN1A1 DUSP1 NR4A2 CAPN3 FOSL2 ZIC1 GADD45A TENT5A AZGP1 AKR1C2
ZEB2 CXADR PBX3 IVNS1ABP MMP3 TBX3 DKK3 EIF5A PUF60 SERPINA1 ADM DACH1 DKK1 KRT23 DNAJB1 SWAP70 SNAI2 JUNB KRT19 IFIT3 SYBU THBS2 AEBP1 GUSBP3 BCL2A1
QDPR DST DNAJC6 MXRA5 TPPP3 FNDC3B ZNF721 CRYAB CXCL1 XIC TIPARP KRT13 DIO1 FGFR4 TOX3 DHRS2 STMN2 ADH1B PSAP THBS1 KLHL24 AKR1C1 IKZF1 APOD LIMK2
STK26 PCNA CTSS IFI44 BLNK HERC6 IER5 NR1D2 AK1 ACSL1 MARCKS HLA-F ACKR3 KLF4 INHBA AKR1C3 COL7A1 PDE4B SCGB2A1 DLK1 MCM2 LY75 FGF1 RARRES1 TNFRSF21
LGR5 CLDN8 PLP1 KLF2 RUBCNL KRT5 PTPRN2 CAST DCN C3orf52 DSP AZU1 PDE4DIP KRT15 SEMA3B MX2 TPBG SELENOP AUTS2 PER1 SFRP4 THEMIS2 IRF6 PEG3 S100P
NEU1 CRABP1 MPO GPNMB CLIC3 TXNIP SORBS2 PON3 SERPINB2 DMAC2L MBNL2 KLF9 INA TNNC1 JAG1 GSDMB S100A14 CYTIP SDC1 KRT7 GCH1 GABRP PIK3IP1 OASL AKR1B1
FOXO1 MANBA BCAS1 CTSD FCGBP EDN1 GATA3 LYST NAMPT POU2AF1 EGR2 S100A8 ST6GALNAC2 NQO1 ZNF160 OLFML2A OAT TNFRSF10B CD44 MYRF IRF9 MAPKAPK2 HCP5 NEDD9 ZFP36
ZNF195 BSDC1 ALDH1A1 LSP1 RIPK2 LGALS3BP SLC5A6 ARPC1B GASK1B DYNC1I1 IGLL1 TRIM22 BTG2 RTN2 GDI2 ETS2 RNF114 KHDRBS3 PLLP PCSK1 DDR2 ELANE ADAM10 ASCL1 PSMB9

Gene set: PDK3
pyruvate dehydrogenase kinase, isozyme 3. The pyruvate dehydrogenase (PDH) complex is a nuclear-encoded mitochondrial multienzyme complex that catalyzes the overall conversion of pyruvate to acetyl-CoA and CO(2). It provides the primary link between glycolysis and the tricarboxylic acid (TCA) cycle, and thus is one of the major enzymes responsible for the regulation of glucose metabolism. The enzymatic activity of PDH is regulated by a phosphorylation/dephosphorylation cycle, and phosphorylation results in inactivation of PDH. The protein encoded by this gene is one of the three pyruvate dehydrogenase kinases that inhibits the PDH complex by phosphorylation of the E1 alpha subunit. This gene is predominantly expressed in the heart and skeletal muscles. Alternatively spliced transcript variants encoding different isoforms have been found for this gene. [provided by RefSeq, Mar 2010] (NCBI Entrez Gene Database, 5165)
Link: https://ncbi.nlm.nih.gov/gene/5165
